# CPC006 HA1E 24H-le 135-20.0

Organism: Homo sapiens
Source: Enrichr library LINCS L1000 Chem Pert
Set type: genes differentially expressed after treatment with a drug or compound
Resource: https://clue.io/

Up-regulated or higher (104):
AHR ZNF862 BHLHE40 APOE IGHM CYP2W1 CDHR1 NQO2 CDH3 UTP25 MELK ZRSR2 HSPH1 ITGB1BP1 SGF29 PPP1CA HSD17B11 INO80B ENTREP3 UBQLN2 CXCR5 ADCYAP1 GYS1 DDR2 DAPK1
HDAC6 SYNRG IMPG1 MAIP1 CPA4 TACC2 CFH RIMS2 FOSL2 H2BC8 CCR9 IDH2 ZNF821 RB1 STXBP2 EIF6 RBM15B BCL2L14 ALG12 C5 ANK2 ERLIN1 PODNL1 ZZEF1 CASP8
THAP11 CCDC144A GABRP CRYGB OSBPL7 GPD2 EPOR ZNF83 CTF1 DYNC2LI1 ADAM23 C2CD5 GRID2 BMP1 SNCA RHOV TRIM13 DNAH9 JUN SMYD3 ZNF839 WASHC3 FYN CCL25 HTR3A
ACTL7A SYNGR3 ADAM12 COL8A2 CA4 CD40 ASMTL DRD2 ZNF84 TJAP1 ARID5A ZP2 HLA-C PLS1 INF2 DCAF10 HNRNPDL ITGA2B POLR1HASP ASRGL1 ZNRF4 NTRK2 NOSIP CLCA2 ELMO3
APAF1 UBE2C MAGOHB ITGA10

Down-regulated or lower (98):
- SSBP2 (single stranded DNA binding protein 2)
- CCL18 (C-C motif chemokine ligand 18)
- EIF3M (eukaryotic translation initiation factor 3 subunit M)
- SPAG7 (sperm associated antigen 7)
- ATP5MG (ATP synthase membrane subunit g)
- CASQ2 (calsequestrin 2)
- CD36 (CD36 molecule (CD36 blood group))
- GHR (growth hormone receptor)
- SATB1 (SATB homeobox 1)
- ADCK2 (aarF domain containing kinase 2)
- CDKL3 (cyclin dependent kinase like 3)
- CCDC81 (coiled-coil domain containing 81)
- DHRS12 (dehydrogenase/reductase 12)
- DNAH6 (dynein axonemal heavy chain 6)
- DSCR4 (Down syndrome critical region 4)
- XBP1 (X-box binding protein 1)
- CBFA2T2 (CBFA2/RUNX1 partner transcriptional co-repressor 2)
- HEBP1 (heme binding protein 1)
- AP3D1 (adaptor related protein complex 3 subunit delta 1)
- CPNE3 (copine 3)
- CIZ1 (CDKN1A interacting zinc finger protein 1)
- HSD17B12 (hydroxysteroid 17-beta dehydrogenase 12)
- TIPARP (TCDD inducible poly(ADP-ribose) polymerase)
- TMEM230 (transmembrane protein 230)
- DPYD (dihydropyrimidine dehydrogenase)
- COL2A1 (collagen type II alpha 1 chain)
- FLAD1 (flavin adenine dinucleotide synthetase 1)
- CTDSP2 (CTD small phosphatase 2)
- TCP11L1 (t-complex 11 like 1)
- APMAP (adipocyte plasma membrane associated protein)
- ACOX1 (acyl-CoA oxidase 1)
- BATF (basic leucine zipper ATF-like transcription factor)
- LHCGR (luteinizing hormone/choriogonadotropin receptor)
- CCNA1 (cyclin A1)
- HDLBP (high density lipoprotein binding protein)
- DPY19L2P2 (DPY19L2 pseudogene 2)
- RAB11B (RAB11B, member RAS oncogene family)
- GOLPH3 (golgi phosphoprotein 3)
- CAPRIN1 (cell cycle associated protein 1)
- TP53BP1 (tumor protein p53 binding protein 1)
- MYO10 (myosin X)
- CDKN2D (cyclin dependent kinase inhibitor 2D)
- ST3GAL5 (ST3 beta-galactoside alpha-2,3-sialyltransferase 5)
- ELOC (elongin C)
- ENPP1 (ectonucleotide pyrophosphatase/phosphodiesterase 1)
- KIR2DS5 (killer cell immunoglobulin like receptor, two Ig domains and short cytoplasmic tail 5)
- NR2C2 (nuclear receptor subfamily 2 group C member 2)
- BBIP1 (BBSome interacting protein 1)
- POP4 (POP4 ribonuclease P/MRP subunit)
- CAPN1 (calpain 1)
- CCNC (cyclin C)
- HCG4B (HLA complex group 4B)
- SLC2A6 (solute carrier family 2 member 6)
- NOTCH1 (notch receptor 1)
- ERAL1 (Era like 12S mitochondrial rRNA chaperone 1)
- ADAM18 (ADAM metallopeptidase domain 18)
- ESRRA (estrogen related receptor alpha)
- TSPAN3 (tetraspanin 3)
- STIMATE (STIM activating enhancer)
- AKT1 (AKT serine/threonine kinase 1)
- PPWD1 (peptidylprolyl isomerase domain and WD repeat containing 1)
- DNPH1 (2'-deoxynucleoside 5'-phosphate N-hydrolase 1)
- CMKLR1 (chemerin chemokine-like receptor 1)
- CTDP1 (CTD phosphatase 1)
- CA12 (carbonic anhydrase 12)
- CDC14B (cell division cycle 14B)
- DCC (DCC netrin 1 receptor)
- GRB10 (growth factor receptor bound protein 10)
- CTDSP1 (CTD small phosphatase 1)
- ARHGAP28 (Rho GTPase activating protein 28)
- DRD1 (dopamine receptor D1)
- ABCC3 (ATP binding cassette subfamily C member 3)
- NUS1P3 (NUS1 pseudogene 3)
- PXN (paxillin)
- DLGAP4 (DLG associated protein 4)
- NOP14-AS1 (NOP14 antisense RNA 1)
- AKTIP (AKT interacting protein)
- ATF4 (activating transcription factor 4)
- RECK (reversion inducing cysteine rich protein with kazal motifs)
- YRDC (yrdC N6-threonylcarbamoyltransferase domain containing)
- ADARB1 (adenosine deaminase RNA specific B1)
- ITGB3BP (integrin subunit beta 3 binding protein)
- GORASP2 (golgi reassembly stacking protein 2)
- ARHGAP26 (Rho GTPase activating protein 26)
- COPS8 (COP9 signalosome subunit 8)
- TPSB2 (tryptase beta 2)
- DSG2 (desmoglein 2)
- DNASE1L1 (deoxyribonuclease 1 like 1)
- GPR88 (G protein-coupled receptor 88)
- ADSS2 (adenylosuccinate synthase 2)
- GRN (granulin precursor)
- RFNG (RFNG O-fucosylpeptide 3-beta-N-acetylglucosaminyltransferase)
- NR2E1 (nuclear receptor subfamily 2 group E member 1)
- TRIM2 (tripartite motif containing 2)
- DCAF11 (DDB1 and CUL4 associated factor 11)
- FLJ42627 (uncharacterized LOC645644)
- CLPX (caseinolytic mitochondrial matrix peptidase chaperone subunit X)
- HLA-DRA (major histocompatibility complex, class II, DR alpha)
